Organism: Homo sapiens
Source: Enrichr library Sciplex Drug Perturbation Signatures 2025
Set type: genes differentially expressed after treatment with a drug or compound
Resource: https://jaspar.elixir.no/

Up-regulated or higher (499):
UNC13B, KMT2C, CALM2, UBE3C, HSP90AA1, KSR1, ANAPC10, ZNF765, CCDC14, PACS1, STIP1, RPS12, RPL7, MAZ, MYO9A, SMURF1, CDYL, RBL1, TRAM1, CYFIP1, SYNPO2, RHBDD2, CSDE1, MAP2K6, NCOA3,
SLC25A17, UST, TRIM37, GYS1, HDAC8, NTRK3, KRT8, ZFC3H1, IFT52, LARGE1, TYW3, RBFOX2, RBM15, UBE2D3, PDLIM5, KYAT1, FAM222B, ATAD2, ATL2, RDX, CNNM3, S100A6, RIC1, CEP350, DCAF12,
PTGES2, DICER1, MBOAT7, KCNJ14, PLOD3, SLC39A6, TBC1D5, SULF2, ZSWIM5, TBC1D17, SOS1, PLXDC2, UBR5, LYPLA1, USP32, APAF1, WDPCP, EPB41L1, STX8, MYO19, KRT18, GIPC1, PTMA, CCNY, STXBP5,
DSPP, TXN2, DENR, GCNT2, TNS3, QSER1, HADHA, MACF1, MAPKAP1, PNKD, UBAP1, DLG5, PPA1, CLTA, BAZ1B, SNRPD2, PPP1CA, PYGB, MGST1, PRMT3, PSMB7, CEACAM6, EPB41L5, CDK13, TBL1X,
PFKFB3, BBX, ECE1, NRG4, TK1, INTS6, RPS3, CYBA, CLTC, MTREX, EXOC4, ALPK1, SGCG, SMARCC1, NOTCH3, MBTPS1, TCF12, RBBP6, TKT, RPS6, RIC8B, SRGAP2, STK4, KRT81, EPHB2,
MAP4K5, CPSF2, CNOT2, XPR1, SET, ASPH, GNGT1, RNF217, EIF3H, BSG, ITGB1, SLC25A11, TADA3, APIP, RMP64, WNT7B, NVL, MYO1E, EVL, CHCHD3, FARS2, NAP1L4, PRRC2B, ZNF235, NDC1,
U2AF2, SKAP2, MARK3, HCFC1R1, TUBD1, NCAPG, YWHAB, ACTN4, SLIRP, MPG, DTNA, TPR, CHLSN, CCDC97, MGAT5, NCKAP5, BPTF, TANGO6, HGSNAT, ZNF302, EHBP1, KANK1, BCAS3, ATXN1, RERE,
STK24, VMP1, UBL4A, NIPA1, FER, DST, RAD52, ARB2A, TAF15, URM1, OPA3, EIF3I, RSRC1, ACBD6, SEMA3C, TSEN2, MAPK8, HERC1, CDKAL1, USP22, PSME4, CRLF3, PA2G4, KMT2A, GALNT10,
CDV3, MYCBP2, MED13, MIA2, CENPA, PRRC2C, RNASE12, TMTC2, RBM6, THOC2, SRC, TNFAIP2, FRK, LTN1, FEZ2, PLD3, ANXA1, TUFM, ZRANB3, ABHD2, AHSA1, MYO1B, ACACA, SAMD1, GSR,
PTPRK, GNA11, UBB, RPL35A, UBE2R2, U2SURP, LMBR1, ZC3H7B, BCL2, DIS3L2, MLKL, SCFD1, MYOF, TTC28, ZNF260, ARHGEF3, KAT6B, RPRD2, PCMT1, EIF3J, FBXO34, GRAMD1B, SCD, XRCC6, PIBF1,
ARHGAP22, TFF1, RTN3, USO1, EMP2, TECPR1, TUSC3, ATL3, MAP3K13, DGKD, BOD1L1, VAC14, NUP62, RCC2, MCFD2, BANP, EXOSC1, ACTR3, MALRD1, PRKAR2A, UCK2, SIPA1L1, JARID2, ARHGAP24, FOXK2,
RRP7A, COX8A, QDPR, HECW1, DSCAM, AHNAK2, UBXN7, ZFP64, LNX1, FBXW11, TGFBI, BRD10, DRC8, SLC7A2, NSRP1, MYH9, MAP2K1, SLC7A5, CAP1, FANCI, TRIM25, EEA1, TRIO, BMPR2, CCAR1,
MED16, DEK, PCNX2, PARN, CTNNB1, NUFIP2, NACC2, CLEC16A, TGOLN2, ARHGAP39, MED27, LAMP2, BMS1, CYRIB, ZNF318, DCLK2, ESR1, NUSAP1, RACK1, LRIG1, DHX15, AFF4, NSD2, MGST3, THADA,
STC2, CREBBP, GFRA1, NUP42, SMAD3, BICRAL, ABTB3, SNRPB, RPS2, IL1R1, TMX4, AKR1B10, POFUT1, UQCC1, PTK2, FMN1, TRIML2, FBH1, MCM4, SEPTIN9, AP1S3, DNAJB1, MLLT3, UPF2, PM20D1,
MYO9B, PRKCE, TACC1, PPRC1, DHCR7, ABCC2, FAM168A, XRCC5, CHCHD2, DCBLD2, PHF14, CD151, NSMCE2, ZFAND3, SYT1, URGCP, WDR70, TRIM56, DCAF5, RAB10, XPO1, AIMP2, ROCK2, ALDH3B1, BZW2,
OSBPL10, ALCAM, NARS2, KDM5B, EP300, LPIN1, SPIDR, CEP192, RPLP2, CDC42BPB, ETS2, NR6A1, SDK1, AP3D1, BCAS4, ABCC1, FLNB, MBNL1, CDK12, FAF1, CALCR, PEX14, TUBB, ZNF146, ACLY,
XPC, SAE1, FAM219A, ACSL3, TSPAN15, NRIP1, BRI3BP, TMEM41B, EIF3K, PPP3CA, UBA6, SLC30A7, VGLL4, SNX13, SRPK2, FNBP1L, NPEPPS, GOLGA3, SDHB, RECQL, MEGF9, BAZ1A, ELAPOR1, CALD1, GPS1,
CENPP, WDR72, DLGAP3, UTRN, NUP98, UNKL, WDR45, SLC10A7, BRD1, MAD1L1, RPL39, DNM1L, PTPN13, KIF1B, PBX1, POLR2L, DHX57, DYNC1H1, EEF1A2, ASTN2, KIF3B, UBE2H, PRKD1, RAP1GDS1, CPSF7,
NUP214, SMAD6, DPP9, ZC3H13, PDK3, ARHGAP32, GATA3, HIPK2, MRPL10, KRT19, SMYD3, TMSB10, IGF1R, INVS, COP1, KLHL5, ADCY9, SLC2A1, GREB1, DHTKD1, LARS2, CNKSR3, UBE2S, MAML2, GARRE1,
RBM33, CLIP2, TNFRSF10A, THRAP3, PRDM10, HSPA1A, GAPDH, MEIS2, FTL, PPFIA1, AMBRA1, CPT1A, RUSF1, ALDH1A1, BCAR3, PIP4K2A, NRCAM, LDAH, TRMT112, ZSWIM9, ATP5F1E, BRIP1, AKR1C1, SLC9A2

Down-regulated or lower (500):
ABCC3, ABCC4, ABL2, ACTG1, ACTN1, ACYP2, ADAM17, ADD3, ADGRG6, AEBP2, AGR2, AHCYL2, AKAP10, AKAP12, AKR1A1, AKT3, AMIGO2, ANAPC16, ANKIB1, ANKRD11, ANXA2, AOPEP, APBB2, ARFGEF3, ARHGAP26,
ARHGAP42, ARHGAP5, ARHGEF28, ARID1B, ARID2, ARID4B, ARIH1, ARPC2, ASAP2, ASH1L, ASXL1, ATG13, ATG7, ATP1B1, ATP1B3, ATP2A2, ATP8B1, ATP9B, AUTS2, BABAM2, BCL2L1, BDP1, BICC1, BICDL1, BIRC6,
BLTP2, BMPR1B, BRAF, BTG1, CABLES1, CACNA1D, CALU, CAPNS1, CAPZA1, CAPZB, CASK, CCDC91, CCND3, CD63, CDC42BPA, CDK19, CDR2, CENPE, CENPF, CHD1, CHD8, CHD9, CHGB, CHKA, CLIP4,
CLNS1A, CLPTM1, CLSTN1, CLU, CNNM1, CNTN1, CNTNAP3, CNTNAP3B, COBL, COG5, COL4A5, COL4A6, CP, CPLANE1, CRIM1, CRK, CSGALNACT1, CSPP1, CSTPP1, DCAF6, DDX56, DENND5B, DHRS3, DIP2A, DIP2B,
DNM1, DOCK5, DSTYK, EEIG1, EFNA5, EGFR, EGLN1, ELF3, ELK4, EML2, ENO1, EPHX1, EPN2, EPS8, ERBIN, ERC2, ERCC6L2, ERI3, ESCO2, ETFA, ETNK1, EVA1C, EXOC6B, EXT1, FAM107B,
FAM161A, FASN, FBXL17, FBXO11, FBXW2, FCGBP, FCHO2, FGB, FGFR1, FGG, FHIT, FILIP1, FNDC3B, FOSL1, FUS, GABPB1, GABRB3, GALNT15, GCLC, GDE1, GFPT1, GGNBP2, GLG1, GLIS3, GMDS,
GNAI1, GNE, GOLM1, GOLM2, GPRC5A, GPRIN3, GPX2, GRAMD1A, GSK3B, HACD1, HDLBP, HEATR5A, HECTD1, HECTD4, HERC2, HGD, HIP1, HNRNPR, HNRNPU, HSPD1, HSPG2, IARS2, IER3, IGF2BP2, IGF2BP3,
IGFBP3, IGFBP4, IL6R, IL6ST, ILRUN, INO80D, INTS10, IPO8, ITFG2, ITGA3, ITGAV, ITGB5, ITPRIPL2, KAT6A, KATNBL1, KCNT2, KDM2A, KHDC4, KIAA0319L, KIF13A, KIFC3, KLF5, KLF6, KMT5B, LAMA5,
LARP1B, LGALS3BP, LGR4, LIMD1, LITAF, LMNA, LPAR1, LPGAT1, LRP10, LRPPRC, LSM14A, LUC7L, MACROD2, MACROH2A1, MAP2K4, MAP3K9, MAPK1, MAPK6, MARCHF6, MBTD1, MDM2, MED13L, METTL16, MFF, MIDN,
MKLN1, MLLT10, MLPH, MON2, MPRIP, MRPL13, MRPL48, MTUS1, MUC5AC, MUC5B, MUSK, MYO10, MYO1D, MYO5A, NAP1L1, NBEA, NBR1, NCAPG2, NCEH1, NCOR1, NCOR2, NDRG3, NECTIN2, NEDD9, NEK7,
NFAT5, NFE2L2, NFIA, NGLY1, NINL, NOVA1, NPLOC4, NPRL3, NQO1, NR5A2, NRG1, NRP1, NRP2, NUDCD3, OPHN1, OXSR1, P3H4, P4HB, PAPSS2, PARD3, PARD3B, PARP4, PAWR, PBRM1, PCDH9,
PCDHB16, PCM1, PCNX1, PCYOX1, PDE10A, PDE3A, PDE7A, PDIA4, PERP, PHGDH, PHKB, PHLPP1, PHLPP2, PI4KA, PIK3C2B, PIK3CA, PLD5, PLOD2, PLPP1, PLXND1, PMM2, POC1B, POGZ, POLR3B, POM121C,
POTEF, PPP1R9A, PPP2CB, PPP2R5C, PPP3CC, PPP4R1, PPP6R2, PRAG1, PREPL, PRG2, PRIM2, PRKAA2, PRKD2, PRKN, PRPF8, PRTG, PSEN1, PTEN, PTGR1, PTGS2, PTPRG, PUS7, QSOX2, QTMAN, RAB11FIP3,
RAB1A, RAB6A, RABGAP1L, RAI14, RALGAPB, RAP1GAP2, RAPH1, RB1CC1, RBFOX3, RBM3, RBM39, RBMS2, RCC1, RHEB, RHPN2, RIOK3, RNF19A, RNF216, ROCK1, RORA, RPL13A, RPL15, RPL18, RPL29, RPL37A,
RPL8, RPLP0, RPS29, RPS4Y1, RPS6KA3, RPS9, RPTOR, RRAS2, RSL24D1, RTF1, SANBR, SAP130, SCAI, SCN8A, SCN9A, SCRN1, SDC1, SEC23A, SEC23IP, SEL1L3, SEPTIN6, SERF2, SERGEF, SERINC5, SETBP1,
SETD2, SETD5, SEZ6L2, SFMBT2, SH3KBP1, SHANK2, SHTN1, SIN3A, SINHCAF, SIPA1L3, SKIL, SLC1A5, SLC20A1, SLC20A2, SLC23A1, SLC25A2, SLC30A5, SLC35B4, SLC35D2, SLC38A2, SLC3A2, SLPI, SLTM, SMAD2, SMG6,
SMIM14, SMOC1, SMURF2, SNRPD3, SNX14, SNX4, SPATS2, SPSB1, SQSTM1, SRBD1, SREBF2, SRRM1, SRRM2, SRSF4, SSH1, ST3GAL2, ST6GAL2, STAG2, STAT3, STRN3, STT3B, STX1A, SYAP1, SYNE2, TAF2,
TANC1, TAOK1, TAOK3, TAPBP, TAX1BP1, TBC1D8, TBCE, TBL1XR1, TENT4A, TFPI, THSD4, TJP1, TLK2, TLN1, TM4SF1, TMED10, TMED8, TMEM205, TMOD3, TMX2, TNFRSF10B, TNFRSF1A, TNRC18, TNRC6A, TNRC6B,
TOGARAM1, TPCN1, TPGS2, TPM4, TRA2B, TRAPPC9, TRIP4, TRMT2B, TRPC4AP, TSPAN14, TSPAN4, TUT4, UBC, UBE2E2, UBE2Q2, UBTD2, UBTF, USF2, USP34, USP36, USP47, UTP6, VCAN, VCL, VEZT,
VIM, VPS26C, VPS53, VSIG10, VTI1A, WAC, WDR75, WSB1, WWC1, WWOX, XIAP, YARS1, YIPF4, ZBTB20, ZBTB7A, ZC3H18, ZFAND6, ZMYM2, ZNF33A, ZNF367, ZNF518A, ZNF609, ZNF638, ZNF780B, ZSWIM7

Gene list: A549 AICAR 10NM 24H
